Set: Perindopril (erbumine)_SW48
Species: Homo sapiens
Database: Harmonizome dataset Tahoe Therapeutics Tahoe 100M Perturbation Atlas
Description: Perindopril (erbumine) perturbation in SW48 cell line (Tahoe Therapeutics)
Set type: drug perturbation
Association: gene-drug perturbation associations by differential expression of gene following drug perturbation
Measurement: gene expression by RNA-seq

Increased expression (100):
CD36, LMO7, CD55, ITPRID2, PDE4B, ANXA1, PHLDA1, PPFIBP1, P4HA1, LAMC2, RUNX2, FAT1, GPRC5A, EREG, EZR, TOP1, OXR1, EGFR, SERPINB1, KMT2C, ITGA2, ATXN1, PLAUR, SLC2A1, MGAT5,
RNF43, TXNRD1, KDM6A, GOLGA4, DSPP, MACF1, PUM2, LDHA, GCLC, PPP2R2A, TNFRSF10B, NUP58, NR4A1, ANLN, FAM3C, AREG, IMMP2L, ZMYM2, ZNRF3, ARHGAP42, GNAT3, ARHGAP32, AXIN2, UBA6, FERMT1,
RANBP9, ZNF292, CLTC, NR4A2, FAR1, ITGA6, BIRC3, SLTM, SNX9, SLMAP, SFPQ, PALS2, YAP1, HIVEP2, EEF1A1, LRBA, TBL1XR1, KITLG, GSK3B, COG5, EIF4B, RAD51B, TSC22D2, ANXA2, USP6NL,
NAALADL2, ESYT2, FOXO1, UTRN, BBX, ARHGEF12, NEK7, WAC, VMP1, OGT, KIAA0040, HUWE1, CPEB2, SLC4A7, CHD1, SLCO1B3, MARK3, DST, FHIP1A, SPATA13, PTBP2, HSPA8, NDRG1, WDR43, FNDC3A

Decreased expression (100):
- PTMA (prothymosin alpha)
- TMSB10 (thymosin beta 10)
- RPL35A (ribosomal protein L35a)
- ACTG1 (actin gamma 1)
- RPS6 (ribosomal protein S6)
- GAPDH (glyceraldehyde-3-phosphate dehydrogenase)
- TPT1 (tumor protein, translationally-controlled 1)
- RPLP1 (ribosomal protein lateral stalk subunit P1)
- RPS8 (ribosomal protein S8)
- IER3 (immediate early response 3)
- RPS29 (ribosomal protein S29)
- RPL34 (ribosomal protein L34)
- RPS19 (ribosomal protein S19)
- RPL31 (ribosomal protein L31)
- RPS24 (ribosomal protein S24)
- RPL37A (ribosomal protein L37a)
- RPL23 (ribosomal protein L23)
- RPS25 (ribosomal protein S25)
- RPLP2 (ribosomal protein lateral stalk subunit P2)
- RPS12 (ribosomal protein S12)
- RPS27A (ribosomal protein S27a)
- RPS13 (ribosomal protein S13)
- RPL12 (ribosomal protein L12)
- RPL9 (ribosomal protein L9)
- RPL11 (ribosomal protein L11)
- RPL26 (ribosomal protein L26)
- RPL19 (ribosomal protein L19)
- RPLP0 (ribosomal protein lateral stalk subunit P0)
- RPS3 (ribosomal protein S3)
- RPS23 (ribosomal protein S23)
- RPS17 (ribosomal protein S17)
- RPL5 (ribosomal protein L5)
- RPL36 (ribosomal protein L36)
- EIF1 (eukaryotic translation initiation factor 1)
- FTL (ferritin light chain)
- RPS14 (ribosomal protein S14)
- S100A6 (S100 calcium binding protein A6)
- HSPA5 (heat shock protein family A (Hsp70) member 5)
- HSP90AA1 (heat shock protein 90 alpha family class A member 1)
- RPS21 (ribosomal protein S21)
- RPS16 (ribosomal protein S16)
- RPL37 (ribosomal protein L37)
- RPL32 (ribosomal protein L32)
- RPL7A (ribosomal protein L7a)
- RPL15 (ribosomal protein L15)
- RACK1 (receptor for activated C kinase 1)
- HLA-B (major histocompatibility complex, class I, B)
- RPS11 (ribosomal protein S11)
- EGR1 (early growth response 1)
- RPS27 (ribosomal protein S27)
- RPL35 (ribosomal protein L35)
- RPL8 (ribosomal protein L8)
- RPS5 (ribosomal protein S5)
- RPL13A (ribosomal protein L13a)
- RPS15 (ribosomal protein S15)
- RPL30 (ribosomal protein L30)
- RPS10 (ribosomal protein S10)
- HLA-A (major histocompatibility complex, class I, A)
- RPS28 (ribosomal protein S28)
- S100A9 (S100 calcium binding protein A9)
- RPL36A (ribosomal protein L36a)
- SCD (stearoyl-CoA desaturase)
- RPL17-C18orf32 (RPL17-C18orf32 readthrough)
- RPL28 (ribosomal protein L28)
- RPL10A (ribosomal protein L10a)
- RPL18 (ribosomal protein L18)
- LOC102724023 (glutamine amidotransferase class 1 domain containing 3B)
- RPL38 (ribosomal protein L38)
- MT2A (metallothionein 2A)
- RPL7 (ribosomal protein L7)
- RPS20 (ribosomal protein S20)
- RPL27A (ribosomal protein L27a)
- RPL27 (ribosomal protein L27)
- HMGA1 (high mobility group AT-hook 1)
- NACA (nascent polypeptide associated complex subunit alpha)
- HSPD1 (heat shock protein family D (Hsp60) member 1)
- ATP5F1B (ATP synthase F1 subunit beta)
- COX4I1 (cytochrome c oxidase subunit 4I1)
- RPL4 (ribosomal protein L4)
- ENO1 (enolase 1)
- CUX1 (cut like homeobox 1)
- UBC (ubiquitin C)
- S100A10 (S100 calcium binding protein A10)
- POTEF (POTE ankyrin domain family member F)
- FAU (FAU ubiquitin like and ribosomal protein S30 fusion)
- LMNA (lamin A/C)
- RPL39 (ribosomal protein L39)
- UQCRB (ubiquinol-cytochrome c reductase binding protein)
- CALM1 (calmodulin 1)
- RPS4X (ribosomal protein S4 X-linked)
- LOC112694756 (uncharaterized LOC112694756)
- S100A11 (S100 calcium binding protein A11)
- EEF1B2 (eukaryotic translation elongation factor 1 beta 2)
- RPL36AL (ribosomal protein L36a like)
- EEF1D (eukaryotic translation elongation factor 1 delta)
- GNAS (GNAS complex locus)
- TPI1 (triosephosphate isomerase 1)
- KPNB1 (karyopherin subunit beta 1)
- LDHB (lactate dehydrogenase B)
- VDAC1 (voltage dependent anion channel 1)
